Organism: Rattus norvegicus
Source: Enrichr library DrugMatrix
Set type: genes differentially expressed in rat or human cells and tissues after a compound
Resource: https://ntp.niehs.nih.gov/drugmatrix/

Up-regulated or higher (263):
Acsl4 Gars1 Ufsp2 Dlat Cyp7a1 Abcb11 Abcd3 Atp6ap2 Lrpprc Eif5 Clu St3gal6 Acat1 Qprt Rnps1 Tmed10 Cmbl Pts Cert1 Adh1c Epcam Esd Sert1 Ssr1 Lyplal1
Calm2 Wbp2 Mfn2 Ehhadh Elovl6 Pecr Fcf1 Nlgn2 Zfhx4 Cpt1a Osgin1 Cidea Hbs1l Acadl C1qbp Aig1 Atp5mc3 Serp1 Slc12a2 Vdac3 Rhot1 Cox5a Enc1 Btf3 Pex11a
Bkgd Ddc Cyp2a2 Vegfa Ddx6 Nudt7 Pacc1 Ybx3 Mrps35 Etfb Rpl23 Sec23b Gstt3 Atp5f1c Acadvl Acsl3 Ccdc47 Hmgn1 Ldhal1 Stard7 Upb1 Larp4b Mrps18b Adh4 Hprt1
Nipsnap3a Tubb4b Cyp17a1 Sar1b Eif3h Banf1 Tacr1 Micos10 Immt Rab6a Akr1a1 Tpt1 Sult1a1 HIAT1 Vnn1 Rnf128 Hadh Glul Rfc1 Aifm1 Nnt Aldh6a1 Ndufa5 Rraga Mphosph8
Pfkfb1 Vdac2 Timm10b Hspa8 Luc7l2 Crat Cpt1b Pex19 Nsun2 Aldh3a2 Tmem50a Aadat LOC120102456 Cisd1 Acly Slc4a4 Nedd4 Psme1 Psmd2 Rps20 Hsd17b2 Ola1 Afg3l2 Larp7 Snx5
Acaa2 Ppcs Dync1i2 Clpx Glod5 Bri3 Kgd4 Sorbs1 Mrps33 Sult1e1 Churc1 Pdk4 G0s2 Napa Zc3h15-ps3 Crot Cr1l Lhpp Nme2 Mrps12 Uqcrc2 Txnip RGD1561181 Rnase4 Acox2
Rbbp6 Rps8 Tcp1 Bzw1 Secisbp2l Fasn Hnrnpm Snw1 Psmd11 Ywhag Pah Prelid1 Sdhb Txn1 Spcs3 UGT1A6 Me1 Psma4 Sub1 Tardbp Ldha Arf4 Adora3 Stt3b Acadm
Fabp1 Mrfap1 Popdc2 Rps3a Tmed7 Adtrp As3mt Fbxo21 Auh Hmga2 Pdlim1 Hadhb Rmnd5a Cnn3 Rbis Slc25a30 Psma2 Ephx1 Wdr13 Ndel1 Nipsnap1 Tgoln2 Echdc1 Fads2 Timm21
Gc Dhdds Bach1 Echdc2 Cisd3 Jade1 Hnrnpk Mrpl30 Chst10 Akr1d1 Cdv3l1 Itpa Ube2b Tmed9 HSD3B Gbe1 Cyb5a Ubl3 Retsat Tomm22 Uqcrh Rbbp7 Pgam1 Ndufa3 Decr1
Bcap31 Fabp7 Hacl1 Myadm Smim14 Acaa1b Atp5f1a Hectd1 Mdh2 Cul3 Top1 Sec11a Rbm8a Mtch2 Tmem14c Chmp5 Nr0b2 Tsen34 Acox1 Ube2f Smad5 Ndufb11 Sptbn1 Cideb Snx3
Dhrs1 Pnpla2 Rbpms2 Ppp1cb Cltc Ip6k1 Bpnt1 Zfp36l2 Pcbp1 Nptxr Cyp2e1 Trappc13 Slc39a4

Down-regulated or lower (337):
Map2k5, Selenow, Sigmar1, Rpl32, Sdf2l1, Arf5, Avpr1a, Slc38a3, Srd5a1, Pgk1, Rps17, Sult2a1, Dio1, Dcxr, Rab5if, Dpys, C3, Plg, Khk, Tmem176a, Slc25a25, Camk1, Pop5, RGD1565157, Kynu,
Srsf11, Scarb1, Cth, Hao2, Hp, Pemt, Gstm1, Gsta3, Cox7b, Asgr1, Il1rap, Gnmt, Ei24, Ibsp, Slc22a7, Hal, Serf2, Cyp1a2, Pgap6, Tmem53, Rpl10, Dmgdh, Erlin1, Stac3, Ube2l6, Mrpl9,
Ca5a, Cpn1, Hexa, Agpat2, Apoa1, Pfdn5, Mgat1, Tram1, Vtn, Atp5mc1, Atp5po, Mpnd, Prodh2, Plbd2, Ndufb8, RGD1565889, Lsr, Insig2, Comt, Cmpk1, Papss2, Cd74, Cyp2c6, Col18a1, Rarres2,
Pck1, Atp5mc2, Serpina11, Sparc, Pkdcc, Hspb8, Prodh1, Gsta2, Clec4f, Mgmt, Ctsc, Dnase1l3, Pfdn1, Selenbp1, Ahcy, Sdf4, Stard10, Manf, Tln2, Gckr, Grpel1, Acta2, Ltbp4, Hpn, Rpsa,
Lamtor2, Gck, Pabir1, Depp1, Scp2, Cops6, Rpl35a, Cyp2f4, Ugp2, Macrod1, Tmem97, Alad, Gk, Fahd2a, Mpst, Canx, C9, C4bpb, Cfi, Hsd17b6, Asgr2, Cp, Tat, Mal2, Ftcd,
Psmb3, Oaf, Lage3, C1qb, Psmb4, Use1, Abhd2, Uox, LOC120101643, Pigr, Fbp1, Psmb10, Sccpdh, Itih4, Ethe1, C1qa, Prdx2, Itih3, Rpl12, Fth1, Eef2, Sephs2, Idi1, Dhtkd1, Hrg,
Pdia3, Apcs, Asic3, Pgrmc1, Notch2, Aspg, Lamp2, Vkorc1, Zfp36l1, Serpind1, Amacr, Slc37a4, Psmb7, Acads, Mrps23, Alas2, Cxcl12, Cbs, Pdia5, Bola1, Rps10, Jtb, Fetub, Snrnp25, Prph,
Itm2c, Tpsb2, Emc3, Cyp3a18, Cd302, Cdo1, Pdia4, Lipc, Acy1, Gne, Wfdc2, Atp5f1d, Rps19, Rbp1, Pklr, Sdc2, Cdh1, Cpq, Csrp1, Nherf1, Katnbl1, Adipor2, Txndc15, Abcc6, Cpb2,
Abat, RT1-Da, Alb, Tsku, Slco2b1, Mpc1, Gjb1, Apoc1, Oas1k, Cd14, C1qc, Akr1c14, Nudt4, Echs1, Ndufb10, Timm10, Serpina10, Naxd, Selenof, Cyp2c11, Pold4, Selenop, Dgat2, Nit2, Ccl6,
Rack1, Mbl1, Cyp2c22, Ces1c, Tmem223, S100a9, Sec22b, C18h18orf32, Fgb, Hsd17b10, Mfsd2a, Prg2, Rpl10a, Btg2, Tmbim6, Gls2, Mrps5, Dpyd, Shmt2, Myh9, Slc6a13, Nedd8, Klkb1, S100a16, Abhd14b,
Mst1, Igfbp3, Ghdc, Cavin3, Trir, Prdx4, Tst, Tmem256, Serpini2, Polg2, Raly, Spp2, Alcam, Akt2, Lrp1, Mtarc2, Atf3, Cd63, Hspa5, Abcc2, Ndufv2, Cebpa, Serping1, Lcat, Ces1e,
Nubp1, Isca2, Ebpl, Bsg, Uqcc2, Slc66a2, Cyp4f6, Ebp, Slc22a1, Tyrobp, Rnaset2, Apoe, Ninj1, Mtarc1, Apoa5, Timm8a1, Serpina3n, Gamt, Wbp1l, Azgp1, Nr1h3, Anapc11, Pgls, Arap1, Plaat3,
Rpl6, Slc22a18, Cyp3a23-3a1, Ppp1r3c, Nt5e, Serpina3m, Npc2, P4hb, C4bpa, Mgat4b, Cope, Abi1, Rab29, Ang, Agt, Cstb, Msmo1, Masp2, Serpina3c, Tmem205, Atp5mf, Cldn3, Rps11, Pnrc1, Baat,
Tsc22d1, Pttg1ip, Apoa2, Fcna, Rida, Cdc50a, Iah1, Tm4sf4, Ugt2b15, Ppa1, Rps15

Set: Fenofibrate-430 mg/kg in Corn Oil-Rat-Liver-5d
